Gene list: LJP007 HCC515 24H-ibrutinib-0.12
Species: Homo sapiens
Database: Enrichr library LINCS L1000 Chem Pert
Set type: genes differentially expressed after treatment with a drug or compound
Resource: https://clue.io/

Up-regulated or higher (57):
- ACKR3 (atypical chemokine receptor 3)
- AKAP12 (A-kinase anchoring protein 12)
- ALDH3B1 (aldehyde dehydrogenase 3 family member B1)
- AMACR (alpha-methylacyl-CoA racemase)
- ATP2B1 (ATPase plasma membrane Ca2+ transporting 1)
- CALD1 (caldesmon 1)
- CARHSP1 (calcium regulated heat stable protein 1)
- CDH3 (cadherin 3)
- CDH6 (cadherin 6)
- CEBPD (CCAAT enhancer binding protein delta)
- CLIC5 (CLIC family member 5)
- COL18A1 (collagen type XVIII alpha 1 chain)
- COQ8A (coenzyme Q8A)
- CTSD (cathepsin D)
- CYP4B1 (cytochrome P450 family 4 subfamily B member 1)
- DHCR24 (24-dehydrocholesterol reductase)
- DMTF1 (cyclin D binding myb like transcription factor 1)
- EDNRB (endothelin receptor type B)
- EPHX1 (epoxide hydrolase 1)
- FAM171A1 (family with sequence similarity 171 member A1)
- FGA (fibrinogen alpha chain)
- FGB (fibrinogen beta chain)
- FGFR4 (fibroblast growth factor receptor 4)
- FGG (fibrinogen gamma chain)
- FLNA (filamin A)
- HMOX1 (heme oxygenase 1)
- HSPA2 (heat shock protein family A (Hsp70) member 2)
- ID1 (inhibitor of DNA binding 1)
- IGKV4-1 (immunoglobulin kappa variable 4-1)
- IL6R (interleukin 6 receptor)
- IMPA2 (inositol monophosphatase 2)
- INSM1 (INSM transcriptional repressor 1)
- KDELR1 (KDEL endoplasmic reticulum protein retention receptor 1)
- LITAF (lipopolysaccharide induced TNF factor)
- MYL9 (myosin light chain 9)
- NDRG1 (N-myc downstream regulated 1)
- NR1H2 (nuclear receptor subfamily 1 group H member 2)
- P4HA1 (prolyl 4-hydroxylase subunit alpha 1)
- PARP2 (poly(ADP-ribose) polymerase 2)
- PDZD2 (PDZ domain containing 2)
- PFKL (phosphofructokinase, liver type)
- PRSS23 (serine protease 23)
- RPL37A (ribosomal protein L37a)
- SCG2 (secretogranin II)
- SCNN1A (sodium channel epithelial 1 subunit alpha)
- SLC4A4 (solute carrier family 4 member 4)
- SLPI (secretory leukocyte peptidase inhibitor)
- SPOCK2 (SPARC (osteonectin), cwcv and kazal like domains proteoglycan 2)
- TAGLN (transgelin)
- TBX2 (T-box transcription factor 2)
- THAP11 (THAP domain containing 11)
- TIMP3 (TIMP metallopeptidase inhibitor 3)
- TRPM4 (transient receptor potential cation channel subfamily M member 4)
- TSPAN12 (tetraspanin 12)
- UGDH (UDP-glucose 6-dehydrogenase)
- VAT1 (vesicle amine transport 1)
- XBP1 (X-box binding protein 1)

Down-regulated or lower (62):
RAD23B IER5 SAP30 STX1A MET CCND2 TNFRSF21 IER3 ARMCX2 AZGP1 PDLIM1 GEM PHLDA1 DUSP4 DNMBP PNP ITGA6 HK2 ALDH1A2 SFRP1 VCAN EDN3 PHLDA2 TENT5A FGF13
EFHD2 PLAT GABRP CRYBG1 DUSP6 TMEM176A MALL SRPX SPATS2L MT1E CD59 NT5E NTRK2 ETV5 TFF1 PLAUR MTCL1 FIS1 TMEM176B CXCL8 PDGFRL BASP1 NPTX2 KLF4 CHIC2
COL15A1 PSPH ARL4C SPTBN1 CTSE TMEM158 FOSL1 MMP7 GABBR2 MAFF RNF128 DCLK1
